CPC018 PHH 24H-bufalin-10.0
Homo sapiens, Enrichr library LINCS L1000 Chem Pert

Set type: genes differentially expressed after treatment with a drug or compound
Resource: https://clue.io/

Up-regulated or higher (49):
SPPL2B, LDLRAP1, CPSF7, SOX11, DPT, TRIB3, NARS1, ACTL6B, EN1, ADA, PSMB10, ARID4A, SPINK2, SPATA6, SNAPC3, DUSP5, SLC29A1, GYG2, ATP8B4, AK2, CLEC16A, ITGB5, ATP2C1, PTBP2, CEP290,
BCKDHB, EDA2R, SQLE, PLSCR2, ARHGAP33, ALPG, DTNB, ABI2, GABRR2, ARHGAP35, ADCY9, PTPN21, LIMK2, MAGEB2, NRG1, PLXNA1, LDB3, ATN1, IQGAP1, MEAK7, ATP6V0C, CEP85, KCNQ2, PKLR

Down-regulated or lower (88):
ABCA1, ABHD6, ALDH9A1, ALDOA, ANK1, ANKRD12, APBB2, APMAP, APOC4, APOE, ASAH1, ASGR1, ASGR2, ATP2A2, BMP3, BNC2, BRCA2, C19orf53, CANT1, CAPN1, CASKIN2, CASP2, CCDC33, CCDC40, CCL18,
CD33, CD40, CD47, CD81, CDC14B, CEP97, CHRNA4, CLEC1B, CLN3, COPB2, CREBBP, CRISP3, CRK, CRYBB1, DIDO1, DLEC1, DNASE2, DRD1, DUSP2, ENPP1, EP300, EPRS1, ERGIC3, EYA2, FAM163A,
GNAT1, GNG5, GRN, HADHA, HLA-DRA, IDH3A, IGFBP3, IL6ST, ITGB3BP, ITSN1, KCND3, KRT4, MBNL2, MISP, NFIL3, NOC2L, NRF1, P2RY14, P2RY2, PIGB, PIN1, PLEKHH3, PMM2, POLG2, PSG1,
PTPRB, RAB11FIP2, RAI14, RAP1GAP, RBCK1, RPAP1, RPL39L, RRP8, TMEM230, TMEM231, USP14, ZDHHC6, ZSCAN2
